CPC001 VCAP 6H-spironolactone-10.0
Homo sapiens, Enrichr library LINCS L1000 Chem Pert

Set type: genes differentially expressed after treatment with a drug or compound
Resource: https://clue.io/

Up-regulated or higher (18):
PLXNA1, ABCC6, COPZ2, HSPH1, RFPL2, RASGRF1, IFNA2, GYPA, CCDC144A, RGS5, PLS1, CLEC16A, LAMA5, EPS15, EDA2R, RPL18, AMDHD2, DBP

Down-regulated or lower (9):
NPC1, MAGI1, CTTN, GM2A, NR4A2, SHB, SMNDC1, HLA-DRA, AKT1
